Organism: Homo sapiens
Source: Harmonizome dataset GEO Signatures of Differentially Expressed Genes for Viral Infections
Set type: virus perturbation
Association: gene-virus associations by differential expression of gene following viral infection
Measurement: gene expression by microarray

Increased expression (300):
CXCL10 IFI44 OR2T4 TRIM6-TRIM34 ATP1B4 CDX2 PLSCR1 CDC123 MYBL1 CEBPD GPR150 NRAP GPR12 ANKRD1 MEI4 MAN2A1 LRCH1 SLC30A6 ECE2 MORC1 SPATA31G1 DKK1 CBLB TROAP TRIM5
OTX2 CPEB3 BPIFB3 GZMH PANX1 ADAMTS6 VSIG8 OBP2B FGF9 IGSF9B SFMBT2 IFIT1B TRIM56 RTP4 OR10J5 BTN1A1 AZIN1 ISG15 C8A NUP155 INA RNF213 PARP14 TIMD4 ANKRD53
CAST TPO OR5K1 ADAM7 OSMR CEACAM18 GADD45G GNAL GABRG1 MYH13 C10orf120 DCTD IL12B MASP2 SV2C ROR1 WDR19 DRD2 CCL13 PROS1 OR6C6 SLITRK2 PNLIP SP110 UPF2
ZBP1 CYP1A2 MUC13 MRO STAT2 ATF7IP2 PIWIL1 DCAF1 PRR29 IL17A PDE6C NPHS2 OLFM4 FHL5 IL1RAPL1 CCNYL1 OR52E4 CBLIF TLX3 RPE65 RNF17 SLC25A31 IRF9 ERAS MYT1L
NNMT DPPA4 SMPD3 MS4A13 DLL1 LIPM CACNA1E OR9I1 DAO GPR61 RNGTT LYZL6 SPZ1 RSAD2 USP18 TBXT PGBD1 OR10G2 B4GALNT3 SELE AP3B2 IFI35 SLIRP NLGN1 GPR17
RCN1 IRF1 UBQLNL SCTR GPR45 TENT5D IFITM3 OR56B1 HOXC12 ZDHHC17 PPM1K MOV10L1 LRG1 CLIC4 SERPINA5 IPO4 OR9Q1 GPR37 FGF16 CREB1 IFIT2 NUMA1 ASTN2 TAS2R1 ASCL3
XRN1 IFIT3 LIN28B RPS20 ASXL3 STAG1 CD47 CBLN2 ISG20 IKBKG PSMB10 UBQLN3 FLT1 GRM4 MTNR1A GBP2 RIGI SAP30BP EARS2 GPR88 SHISA5 SULT1B1 LOC101929327 KRT36 DEMA1
CALB2 EDDM3B HOXB9 PTP4A1 ZDBF2 CADM3 TMEM132E PCDH8 IPO7 XAF1 TNFAIP6 NFKBIA STK32A ATP4A IGFN1 SHC4 SYCP2 KLK6 RANBP1 OR6C65 C1orf94 CAPN9 SLCO5A1 CD209 IDNK
SPDYA LGI2 TMED8 CTPS1 PTH2R LGALS9B FER1L5 TACR2 REG3A AMDHD1 CCNB3 OR4A5 RNF31 ACTL9 TRIM31 C2 OR4K2 SPATS2L DNAJC3 ITGB8 SAMD3 ADAM29 TSGA10 LSM12 BHMT2
ASB18 SPMAP2 MITD1 OR51B6 ADGRA1 HTR3A CHRNA2 FAM133B VXN PSMB9 HIVEP2 NRK EFNA5 SLC13A5 PEBP4 FBXL5 CASP4 CXADR ACVR1B DUSP15 BRCC3 NAA20 C3 OR8U3 LINGO2
GDF11 CDC6 MAGT1 CD83 GRM5 C5orf46 LUZP2 LRIT2 SH3TC1 PSMB8 SOCS1 CCND2 SMARCA5 OXGR1 PARP12 PNPT1 TEX56P SOCS3 HLA-DRA NLRC5 NOL4 CHRNA5 CDH15 MYD88 WAC
NSMAF SERPINH1 REG1B SAMD9L TMEM87A OR7A17 PRAP1 DRP2 GK LY75 PRR11 ST6GALNAC5 DCDC2C STAT1 SOX30 HSP90B1 TAPBP CH25H SIM1 APOD TGM1 CMC4 NPVF GPC5 PIKFYVE

Decreased expression (300):
F2 LSM10 RAG2 SCN1A NARS2 LRRC3 SLC22A3 ST3GAL5 MKS1 HMBOX1 KCTD16 TEX9 FUT9 ZMYM4 RANBP17 CDH20 NAA10 ASXL2 ARHGEF4 CASTOR2 POMT1 DYDC1 INVS SPSB2 C14orf180
KRT78 SSNA1 BIVM SOWAHA HYAL3 LSAMP PDIA2 SLC38A11 TMTC3 NSA2 TMEM150C LRRC71 VTCN1 ZNF239 ANO6 LRP2BP FAM169A CTSD KLHL13 ZNF454 ZNF786 KIF18A ZFAND4 PIPOX GALC
C20orf173 TMEM132B SHPRH WDR27 CLSTN2 IFT52 DDX46 DNAJC6 ACSM3 ARSB RSRC1 TSC1 FBXL21P RFX1 IGF2BP1 TGFBRAP1 MARCHF6 TMEM232 RGN TTC21B EPCIP POLR3E CHML SIRAL1 SERPINB7
SLC67A1 BCL2L2 KIAA0825 ASB15 GCSAM C11orf87 PHACTR4 IPO11 FANCG STRADB MAP7D3 ZIK1 RP1 SEPTIN10 NIT1 SMYD4 TUBE1 TAF11 PPIA CHKB RHOD INPP5E ADAM22 CNTNAP4 TOMM20
AP1M2 CCDC73 SLC7A13 GSC MED26 VPS26B NHSL1 SLC60A1 ORMDL1 YPEL1 SLC60A2 INSC KLHL27 SARM1 NPC1 SESN3 UBN1 UGT8 GPR34 POFUT2 POLR2G ERP27 MNAT1 TMEM8B LCN12
ELOVL4 ARID3B SLC45A4 SMU1 RARB LRCH2 APLF LRRC40 CPLANE2 DAGLB PMS1 POLH SLC3A1 CNKSR2 IFNK MAST1 RCOR1 JAKMIP2 CARNS1 MR1 RGS3 MYO1H C5orf52 PEX3 USP49
RCAN3 DDIT4L SUGT1 ODAM EFHC2 ADIPOR1 SORBS2 IGDCC4 NDUFB6 PAN2 CWF19L1 TIMM17B VAPB CHRNB2 PARP1 TYR CLDN8 CLTA GALNT17 ARMC2 C8G STIL ENTPD8 BTG4 CHST9
BCAS1 SLC6A7 STAC2 GPI EHD3 BBS12 ADCY7 SELENOI KIF15 THEM5 RAB2B SPAST GPD1 ZNF174 DUSP12 CEP97 NOS1 DPY19L3 PIAS3 APOH DAPK1 SFRP2 LONRF2 KNG1 SHISAL1
MRPL36 PPAT EDF1 KIAA1549L MAGED1 DACH2 ITSN2 TMLHE PVALB TMEM138 TSLIG1 GATAD2B TRAPPC10 ERICH6B OR4K15 DCLK3 SIM2 ENPP7 RTN4R GPC6 ZNF541 SEPHS1 MPRIP ATP10B KIF14
HSBP1 MRGPRE AOPEP AKIP1 ZNF846 TRIM39 PLCE1 RALYL PCYT1B WBP2NL TTPA TMEM106C POLR3H ZNF319 GOT1L1 RPL23 SLCO1C1 NCS1 GPR87 PGPEP1 SLC44A1 PTGDR FRAS1 UQCRC2 GPD2
APOC4 CATSPERB RIMKLB OTP OR11L1 BMPR1B FKBP1B SLC22A2 TTC34 ABRAXAS1 WDR33 GPR19 CAND2 GSPT1 ATG9B MMP16 RARG PLCZ1 TMPRSS5 FAM131C SCARA5 XRCC2 LYPLAL1 ADAMTS19 SLC39A9
TTYH1 HIC1 FIBCD1 BBS5 OR2S2 SLC26A8 MTIF2 MYLIP DHDH RAB34 SH3GL2 ADRA2C PAFAH1B3 CDC20B SCN9A CD40LG JAM3 CNPY1 PNCK GANC PPP1R12C ISX C1orf35 TCF20 POLR3F

Gene set: A-Vietnam-1203_CIP048_RG3-2004(H5N1)PB1-F2del_2day-MOI-10^4_None_GSE44441
Study: GSE44441
Link: http://www.ncbi.nlm.nih.gov/geo/query/acc.cgi?acc=GSE44441
